Almonertinib (hydrochloride)_H4
Homo sapiens, Harmonizome dataset Tahoe Therapeutics Tahoe 100M Perturbation Atlas

Almonertinib (hydrochloride) perturbation in H4 cell line (Tahoe Therapeutics)

Set type: drug perturbation
Association: gene-drug perturbation associations by differential expression of gene following drug perturbation
Measurement: gene expression by RNA-seq

Increased expression (100):
- IGFBP3 (insulin like growth factor binding protein 3)
- MT2A (metallothionein 2A)
- AKAP12 (A-kinase anchoring protein 12)
- DGKD (diacylglycerol kinase delta)
- HSP90AB1 (heat shock protein 90 alpha family class B member 1)
- MYO10 (myosin X)
- STC1 (stanniocalcin 1)
- TOP2A (DNA topoisomerase II alpha)
- EGFR (epidermal growth factor receptor)
- SMAD3 (SMAD family member 3)
- SERPINE1 (serpin family E member 1)
- NDRG1 (N-myc downstream regulated 1)
- ITGA2 (integrin subunit alpha 2)
- PITPNC1 (phosphatidylinositol transfer protein cytoplasmic 1)
- INHBA (inhibin subunit beta A)
- TPM3 (tropomyosin 3)
- NALF1 (NALCN channel auxiliary factor 1)
- MAP4K4 (mitogen-activated protein kinase kinase kinase kinase 4)
- PLAUR (plasminogen activator, urokinase receptor)
- MGAT5 (alpha-1,6-mannosylglycoprotein 6-beta-N-acetylglucosaminyltransferase)
- RPL35A (ribosomal protein L35a)
- RPS8 (ribosomal protein S8)
- SMURF2 (SMAD specific E3 ubiquitin protein ligase 2)
- IGF2BP3 (insulin like growth factor 2 mRNA binding protein 3)
- RPL37A (ribosomal protein L37a)
- MICAL2 (microtubule associated monooxygenase, calponin and LIM domain containing 2)
- CD44 (CD44 molecule (IN blood group))
- NAMPT (nicotinamide phosphoribosyltransferase)
- ANTXR2 (ANTXR cell adhesion molecule 2)
- MACF1 (microtubule actin crosslinking factor 1)
- ERRFI1 (ERBB receptor feedback inhibitor 1)
- MEF2A (myocyte enhancer factor 2A)
- NR3C1 (nuclear receptor subfamily 3 group C member 1)
- PHLDA1 (pleckstrin homology like domain family A member 1)
- PTPN12 (protein tyrosine phosphatase non-receptor type 12)
- MSN (moesin)
- CHD1 (chromodomain helicase DNA binding protein 1)
- RPS19 (ribosomal protein S19)
- CEMIP (cell migration inducing hyaluronidase 1)
- ATP13A3 (ATPase 13A3)
- LAMC1 (laminin subunit gamma 1)
- RPS2 (ribosomal protein S2)
- YBX3 (Y-box binding protein 3)
- PRRC2C (proline rich coiled-coil 2C)
- COA1 (cytochrome c oxidase assembly factor 1)
- IGF2BP2 (insulin like growth factor 2 mRNA binding protein 2)
- RPS12 (ribosomal protein S12)
- FLNB (filamin B)
- FAT1 (FAT atypical cadherin 1)
- RPL9 (ribosomal protein L9)
- SKIL (SKI like proto-oncogene)
- MNAT1 (MNAT1 component of CDK activating kinase)
- PRKCE (protein kinase C epsilon)
- PPFIBP1 (PPFIB scaffold protein 1)
- GRAMD1B (GRAM domain containing 1B)
- SMURF1 (SMAD specific E3 ubiquitin protein ligase 1)
- HMGA2 (high mobility group AT-hook 2)
- PSD3 (pleckstrin and Sec7 domain containing 3)
- RPS6 (ribosomal protein S6)
- NAV3 (neuron navigator 3)
- TPT1 (tumor protein, translationally-controlled 1)
- UACA (uveal autoantigen with coiled-coil domains and ankyrin repeats)
- RACK1 (receptor for activated C kinase 1)
- ZNF652 (zinc finger protein 652)
- ATF4 (activating transcription factor 4)
- NPC1 (NPC intracellular cholesterol transporter 1)
- PACS1 (phosphofurin acidic cluster sorting protein 1)
- SEC61G (SEC61 translocon subunit gamma)
- PALM2AKAP2 (PALM2 and AKAP2 fusion)
- SET (SET nuclear proto-oncogene)
- COPA (coat protein complex I subunit alpha)
- TLN1 (talin 1)
- ZNF841 (zinc finger protein 841)
- FOXJ3 (forkhead box J3)
- NFE2L1 (NFE2 like bZIP transcription factor 1)
- KDELR1 (KDEL endoplasmic reticulum protein retention receptor 1)
- KMT2E (lysine methyltransferase 2E (inactive))
- PA2G4 (proliferation-associated 2G4)
- MAP4 (microtubule associated protein 4)
- HIPK3 (homeodomain interacting protein kinase 3)
- NUCB2 (nucleobindin 2)
- TTC3 (tetratricopeptide repeat domain 3)
- ARFGEF1 (ARF guanine nucleotide exchange factor 1)
- RPL7 (ribosomal protein L7)
- LRRC49 (leucine rich repeat containing 49)
- TOP1 (DNA topoisomerase I)
- CAPN2 (calpain 2)
- AVL9 (AVL9 cell migration associated)
- RABGEF1 (RAB guanine nucleotide exchange factor 1)
- ETNK1 (ethanolamine kinase 1)
- RPL36 (ribosomal protein L36)
- RABGAP1L (RAB GTPase activating protein 1 like)
- AGO2 (argonaute RISC catalytic component 2)
- ITSN2 (intersectin 2)
- WWTR1 (WW domain containing transcription regulator 1)
- NAA35 (N-alpha-acetyltransferase 35, NatC auxiliary subunit)
- TEAD1 (TEA domain transcription factor 1)
- RASA2 (RAS p21 protein activator 2)
- UBE2D2 (ubiquitin conjugating enzyme E2 D2)
- PRKRIP1 (PRKR interacting protein 1)

Decreased expression (100):
- GAPDH (glyceraldehyde-3-phosphate dehydrogenase)
- HSP90B1 (heat shock protein 90 beta family member 1)
- TMSB10 (thymosin beta 10)
- HSPA5 (heat shock protein family A (Hsp70) member 5)
- GRB10 (growth factor receptor bound protein 10)
- IFIT2 (interferon induced protein with tetratricopeptide repeats 2)
- ZC3HAV1 (zinc finger CCCH-type containing, antiviral 1)
- FN1 (fibronectin 1)
- KCNMA1 (potassium calcium-activated channel subfamily M alpha 1)
- PRSS23 (serine protease 23)
- CANX (calnexin)
- IFIT3 (interferon induced protein with tetratricopeptide repeats 3)
- SDK1 (sidekick cell adhesion molecule 1)
- GBE1 (1,4-alpha-glucan branching enzyme 1)
- VCL (vinculin)
- VIM (vimentin)
- HNRNPA2B1 (heterogeneous nuclear ribonucleoprotein A2/B1)
- ZBTB20 (zinc finger and BTB domain containing 20)
- HLA-B (major histocompatibility complex, class I, B)
- IFIH1 (interferon induced with helicase C domain 1)
- ACTG1 (actin gamma 1)
- SP100 (SP100 nuclear body protein)
- GLCCI1 (glucocorticoid induced 1)
- HDAC9 (histone deacetylase 9)
- NLGN1 (neuroligin 1)
- TMEM263 (transmembrane protein 263)
- NAV2 (neuron navigator 2)
- S100A10 (S100 calcium binding protein A10)
- PPIB (peptidylprolyl isomerase B)
- SAMD9 (sterile alpha motif domain containing 9)
- TENT5A (terminal nucleotidyltransferase 5A)
- KYNU (kynureninase)
- DEK (DEK proto-oncogene)
- LOX (lysyl oxidase)
- RAD21 (RAD21 cohesin complex component)
- LDHA (lactate dehydrogenase A)
- AHNAK (AHNAK nucleoprotein)
- PDE4D (phosphodiesterase 4D)
- GFPT1 (glutamine--fructose-6-phosphate transaminase 1)
- RPTOR (regulatory associated protein of MTOR complex 1)
- ABL2 (ABL proto-oncogene 2, non-receptor tyrosine kinase)
- RIGI (RNA sensor RIG-I)
- NAALADL2 (N-acetylated alpha-linked acidic dipeptidase like 2)
- DDX60 (DExD/H-box helicase 60)
- P4HA1 (prolyl 4-hydroxylase subunit alpha 1)
- ASPH (aspartate beta-hydroxylase)
- P4HA2 (prolyl 4-hydroxylase subunit alpha 2)
- CYP1B1 (cytochrome P450 family 1 subfamily B member 1)
- GLG1 (golgi glycoprotein 1)
- TAX1BP1 (Tax1 binding protein 1)
- FNIP1 (folliculin interacting protein 1)
- INTS6 (integrator complex subunit 6)
- TAOK1 (TAO kinase 1)
- RSAD2 (radical S-adenosyl methionine domain containing 2)
- STXBP1 (syntaxin binding protein 1)
- TMED9 (transmembrane p24 trafficking protein 9)
- SQSTM1 (sequestosome 1)
- RAB1A (RAB1A, member RAS oncogene family)
- TMSB4X (thymosin beta 4 X-linked)
- CUL4B (cullin 4B)
- TPM4 (tropomyosin 4)
- TUBA1B (tubulin alpha 1b)
- RPS11 (ribosomal protein S11)
- LRRC23 (leucine rich repeat containing 23)
- ZSWIM6 (zinc finger SWIM-type containing 6)
- DSCAM (DS cell adhesion molecule)
- MT1X (metallothionein 1X)
- TAS2R14 (taste 2 receptor member 14)
- RAPGEF6 (Rap guanine nucleotide exchange factor 6)
- PDIA3 (protein disulfide isomerase family A member 3)
- MAGI2 (membrane associated guanylate kinase, WW and PDZ domain containing 2)
- HIP1 (huntingtin interacting protein 1)
- ISG15 (ISG15 ubiquitin like modifier)
- NEDD4 (NEDD4 E3 ubiquitin protein ligase)
- FUS (FUS DNA/RNA binding protein)
- ARHGEF10 (Rho guanine nucleotide exchange factor 10)
- TGFBI (transforming growth factor beta induced)
- N4BP2L2 (NEDD4 binding protein 2 like 2)
- IARS1 (isoleucyl-tRNA synthetase 1)
- ATRX (ATRX chromatin remodeler)
- RPL11 (ribosomal protein L11)
- BASP1 (brain abundant membrane attached signal protein 1)
- HYCC1 (hyccin PI4KA lipid kinase complex subunit 1)
- SKP1 (S-phase kinase associated protein 1)
- TXNL1 (thioredoxin like 1)
- NPAS3 (neuronal PAS domain protein 3)
- ITGB3BP (integrin subunit beta 3 binding protein)
- AEBP2 (AE binding protein 2)
- ATM (ATM serine/threonine kinase)
- CCL5 (C-C motif chemokine ligand 5)
- PLOD2 (procollagen-lysine,2-oxoglutarate 5-dioxygenase 2)
- BACE2 (beta-secretase 2)
- MYCBP2 (MYC binding protein 2)
- KCNQ5 (potassium voltage-gated channel subfamily Q member 5)
- GPATCH2L (G-patch domain containing 2 like)
- GNB1 (G protein subunit beta 1)
- IQGAP1 (IQ motif containing GTPase activating protein 1)
- OASL (2'-5'-oligoadenylate synthetase like)
- HS6ST3 (heparan sulfate 6-O-sulfotransferase 3)
- LARP1B (La ribonucleoprotein 1B)
